Organism: Homo sapiens
Source: Enrichr library Kinase Perturbations from GEO
Set type: genes differentially expressed after knockdown, knockout, mutation or overexpression of the named gene
Resource: http://www.ncbi.nlm.nih.gov/geo/

Up-regulated or higher (300):
TMEM230, PSTPIP1, PARP6, DDAH2, RPS6, G6PD, NDEL1, TRIOBP, SH3GLB1, RGS1, NAA60, ANXA4, RIN3, CTNND1, SLCO3A1, DLEC1, DMAC2, THBS1, LPXN, RAC1, CHTOP, ROCK1, EIF4A2, SERINC3, IDS,
AP1S2, OAZ2, ATP6AP2, ANXA5, RPL30, SLC31A2, GTPBP2, RPS20, SAT1, CASP7, ADORA2B, CZIB, TPT1, PTPRC, HCFC1R1, B4GALT1, CAPG, GGPS1, NFE2L1, NDUFA2, GALNT6, FBXO31, YWHAZ, RTN3, LEPROT,
POGLUT1, CDK5RAP3, BST1, DHRS7B, FMO5, CAMK2G, LRPAP1, BBLN, P2RY14, NDUFA6, CMPK1, RPLP1, IRAG2, CDK19, RPL17, RARS2, MAPT, ROGDI, MINDY1, TAF7, BST2, EMP3, FKBP15, STX7, CMTM6,
TMEM80, TXN2, SKIL, SCYL3, FAM168B, SNX17, SIRPA, IL12B, HMGN2, EEF1B2, SLC25A44, EGLN2, GGA1, CLEC4A, SF3B3, NAP1L1, TUG1, DUSP22, ATP2A1, MFSD1, GABARAP, SSR2, TKT, PAF1, ARRB2,
CDKN1C, BATF, UBC, SERTAD3, NCAPD2, CDC42SE1, SLC25A6, EIF4E2, PLOD3, SS18, GLG1, ZFP36, NOMO2, ACTB, EIF3L, SDR39U1, RPS27, PXDN, EIF3H, PSMB10, SH3BGRL3, PHC2, CSPG4, CHMP4A, IFNGR1,
DCLK1, CCNI, MARCHF2, RAB32, PLP2, LILRA5, RPS23, POLH, HBP1, ACYP1, SPG11, ANXA2P3, LASP1, YIF1A, RABAC1, SH3BGRL, NOP53, RPL13A, CPLANE1, IL10RA, RABGAP1, CTSB, ALDH3B1, LIPA, PRR13,
TRIP11, ADGRG2, CIRSR, FIBP, HCK, PAN2, PIGC, ENG, COMMD1, GSTZ1, SLC13A1, HMOX1, NMI, FCER1G, DCTN2, HSBP1, MT1E, TADA3, SORL1, DUSP10, GSTO1, TSHR, MTMR14, TFCP2, PLA2G7,
VPS11, AP1B1, RPS13, NINJ2, TIMP1, CD48, RPS3A, NAGA, PSAP, FCGR1BP, LPIN2, JOSD1, NDUFA3, HADHB, SGF29, NFYC, SF3B2, AP2S1, FAM50A, RNASE6, NPC2, OXA1L, EIF3D, STK10, CCR1,
ATP6V1B2, TUBA1A, IGHD, PFDN5, CLK3, ACACB, ARHGEF2, EEF2, SDCCAG8, GDI2, AOAH, ARHGEF6, FUCA1, ITGB1, S100P, FBXW11, ZFP36L1, HIGD2A, SLA, CPT2, CSRP1, KCNN4, NFKBIA, IFFO1, KITLG,
COX7A2L, B2M, FPR1, ARL6IP1, HPS1, RPS9, PPP2R5C, KLF7, PAPSS2, CD44, EVI2A, PTTG1IP, RTF2, PSMC3IP, FYB1, IDH3G, LGALS1, PSMB8, IGFBP3, PLEK, ATP2B4, EEF1A1, RPL4, TLR8, S100A4,
DCAF8, OLA1, NISCH, SERF2, GALNS, CORO1B, RPL15, MX2, S100A10, NDRG2, TCAF1, CUEDC2, RGS5, DNAI2, PTPN6, RTN4, CNOT3, FURIN, RGS19, MBD2, TPP1, VPS8, GPX1, TMBIM6, CYRIB,
PSRC1, SLC16A3, SARS1, IGBP1, RPL7A, YPEL5, UFC1, MANBA, ASH2L, DYNLRB1, IL10RB, FN1, POLD4, CDC25B, FKBP3, FCGRT, ERCC1, EVI2B, ITGB2, GNAI2, DAP, VDR, ATP6V1E1, UPF3A, CYP2U1

Down-regulated or lower (300):
AARSD1, ABHD18, ACVR2B, ADAT1, AFF1, AGR2, AK4, AMOT, APEX1, ARHGDIA, ARK2N, ARL8B, ATG4B, ATRNL1, AUP1, BCS1L, BDH1, BMP2, BRMS1, BSG, BTAF1, C12orf43, CACYBP, CBFB, CBR1,
CCT2, CCT3, CCT5, CCT6A, CD38, CDC45, CDK4, CDK5RAP1, CEBPA, CEBPZ, CFAP298, CHD4, CHST3, CIAO2B, CIB1, CIZ1, CNOT7, COIL, COX11, CRBN, CRCP, CREB1, CYP51A1, DAAM2, DCXR,
DDX1, DDX18, DDX19A, DDX39A, DEAF1, DEFB1, DHX30, DIAPH1, DNAAF5, DNAJC11, DND1, DRG1, DUT, ECHS1, EDRF1, EIF3B, EIF3I, EIF4G1, ELP5, ERH, ESF1, FAM13C, FBXL14, FTSJ1, FUT4,
FUT7, GADD45GIP1, GALNT10, GAR1, GART, GINS1, GLRX3P2, GLRX5, GLUL, GNAL, GRB10, GRHPR, GSPT1, GTF2H4, GTF3A, GTPBP3, HEATR1, HINT1, HIP1R, HMGA1, HMGB1, HNRNPM, HSD11B2, HSPE1, IDE,
IDH3B, IDI1, IER2, IGF1R, IL37, ILF2, ILRUN, INTS13, INTS5, IRF4, IRF8, KCNA3, KDM5B, KPNB1, KRTAP5-8, LAPTM4B, LARP1, LAT2, LDHA, LMNB1, LMNB2, LPL, LRRC47, LSM1, LSM2,
LSM7, MAGOH, MAP3K20, MARK4, MATCAP2, MCM3, MCM7, MCUR1, MDN1, MEF2D, MIEF1, MIF, MLF1, MPHOSPH10, MRE11, MRM2, MRPL12, MRPL18, MRPL24, MRPL35, MRPL4, MRPL9, MRPS12, MRPS28, MS4A3,
MXI1, NAE1, NDUFAF1, NDUFS5, NIT2, NMB, NOC2L, NOL9, NOLC1, NOP56, NPBWR2, NPM1, NSG1, NUCB2, NUDT9, NUP107, NUP155, NVL, OAT, ODC1, OGFOD2, OPCML, OSBP, P4HB, PABPC4,
PAICS, PASK, PDSS1, PEAK1, PEX5, PFAS, PGRMC1, PHB1, PLIN3, POLE, POLQ, POLR1C, POLR2F, POLR2K, POLR3K, PPM1G, PPP1R16B, PPP2R2D, PRICKLE4, PRKACB, PRKD2, PRKDC, PRMT5, PRPF40A, PRRC2C,
PRTN3, PSMA5, PSMA7, PSMD14, PSMG1, PTBP1, PTMA, RAB5B, RANBP17, RBM14, RHEB, RNASEH1, RPA2, RPS16, RRP1, RRP7A, RRP8, RRS1, RTCB, RTF1, RUNDC3B, RUVBL2, SCAND1, SCAP, SEC61B,
SEMA3G, SF3B5, SHLD2, SHQ1, SIVA1, SLC16A1, SLC1A1, SLC1A5, SLC43A3, SLCO1B3, SLIRP, SMAD5, SMARCC1, SMYD2, SNRNP40, SNRPA1, SNRPD1, SNRPD3, SNRPG, SPART, SPG7, SREBF2, SRSF3, SSB, SSR3,
SSRP1, STOML2, STX12, SULT1C2, SV2B, SYK, SYNCRIP, TAX1BP1, TENT5C, TFB2M, THOC2, TIMM10, TIMM13, TIPIN, TMEM147, TOMM22, TOR1A, TPD52L2, TPM3, TPP2, TRA2B, TRIAP1, TRMT2A, TSR1, TTLL4,
TUBB3, TUBB4B, U2AF1, UAP1, UBE2N, UBN1, UCHL5, UPF1, USP12, VAMP8, VARS1, VCP, VEGFD, WDR12, WDR77, WFDC8, XRCC6, ZBTB16, ZHX3, ZMYM3, ZNF215, ZNF281, ZNF562, ZNF573, ZNF8

Gene list: SYK_knockdown_191_GSE54065
Study: GSE54065
